# Irinotecan (hydrochloride)_CFPAC-1

Organism: Homo sapiens
Source: Harmonizome dataset Tahoe Therapeutics Tahoe 100M Perturbation Atlas
Set type: drug perturbation
Association: gene-drug perturbation associations by differential expression of gene following drug perturbation
Measurement: gene expression by RNA-seq

Irinotecan (hydrochloride) perturbation in CFPAC-1 cell line (Tahoe Therapeutics)

Increased expression (100):
- SMAD3 (SMAD family member 3)
- MYH9 (myosin heavy chain 9)
- PFKFB3 (6-phosphofructo-2-kinase/fructose-2,6-biphosphatase 3)
- SAMD4A (sterile alpha motif domain containing 4A)
- HLA-A (major histocompatibility complex, class I, A)
- ANKRD11 (ankyrin repeat domain 11)
- HLA-B (major histocompatibility complex, class I, B)
- TGM2 (transglutaminase 2)
- PGK1 (phosphoglycerate kinase 1)
- NDRG1 (N-myc downstream regulated 1)
- SLC2A1 (solute carrier family 2 member 1)
- FAM13A (family with sequence similarity 13 member A)
- CCNY (cyclin Y)
- PTMA (prothymosin alpha)
- HSP90AB1 (heat shock protein 90 alpha family class B member 1)
- PTPN14 (protein tyrosine phosphatase non-receptor type 14)
- EIF1 (eukaryotic translation initiation factor 1)
- FHIP1A (FHF complex subunit HOOK interacting protein 1A)
- VEGFA (vascular endothelial growth factor A)
- TNIP1 (TNFAIP3 interacting protein 1)
- MCL1 (MCL1 apoptosis regulator, BCL2 family member)
- PLEC (plectin)
- RPL23 (ribosomal protein L23)
- HNRNPA1 (heterogeneous nuclear ribonucleoprotein A1)
- APLP2 (amyloid beta precursor like protein 2)
- HSPA8 (heat shock protein family A (Hsp70) member 8)
- ANXA11 (annexin A11)
- KANSL1 (KAT8 regulatory NSL complex subunit 1)
- CLIP4 (CAP-Gly domain containing linker protein family member 4)
- FNDC3B (fibronectin type III domain containing 3B)
- PPP1R15A (protein phosphatase 1 regulatory subunit 15A)
- AGRN (agrin)
- FLNB (filamin B)
- HPCAL1 (hippocalcin like 1)
- NPM1 (nucleophosmin 1)
- EZR (ezrin)
- TNFAIP2 (TNF alpha induced protein 2)
- SRRM2 (serine/arginine repetitive matrix 2)
- SLC5A3 (solute carrier family 5 member 3)
- TPM3 (tropomyosin 3)
- HELZ (helicase with zinc finger)
- PPARD (peroxisome proliferator activated receptor delta)
- TPT1 (tumor protein, translationally-controlled 1)
- GPRC5A (G protein-coupled receptor class C group 5 member A)
- APOL2 (apolipoprotein L2)
- NCOR2 (nuclear receptor corepressor 2)
- HLA-C (major histocompatibility complex, class I, C)
- TMEM51 (transmembrane protein 51)
- ADAM9 (ADAM metallopeptidase domain 9)
- KRT8 (keratin 8)
- PCBP2 (poly(rC) binding protein 2)
- EEF1A1 (eukaryotic translation elongation factor 1 alpha 1)
- PRRC2C (proline rich coiled-coil 2C)
- BNIP3 (BCL2 interacting protein 3)
- AGAP1 (ArfGAP with GTPase domain, ankyrin repeat and PH domain 1)
- RAD51B (RAD51 paralog B)
- OGA (O-GlcNAcase)
- TMSB4X (thymosin beta 4 X-linked)
- PFKP (phosphofructokinase, platelet)
- RPL11 (ribosomal protein L11)
- PRPF38B (pre-mRNA processing factor 38B)
- HSPG2 (heparan sulfate proteoglycan 2)
- NAMPT (nicotinamide phosphoribosyltransferase)
- RPL37A (ribosomal protein L37a)
- OPTN (optineurin)
- RPS12 (ribosomal protein S12)
- DOCK5 (dedicator of cytokinesis 5)
- HUWE1 (HECT, UBA and WWE domain containing E3 ubiquitin protein ligase 1)
- P4HB (prolyl 4-hydroxylase subunit beta)
- WWTR1 (WW domain containing transcription regulator 1)
- SPTBN1 (spectrin beta, non-erythrocytic 1)
- PRELID2 (PRELI domain containing 2)
- NUMA1 (nuclear mitotic apparatus protein 1)
- APOL1 (apolipoprotein L1)
- B2M (beta-2-microglobulin)
- CMIP (c-Maf inducing protein)
- ESYT2 (extended synaptotagmin 2)
- DSTN (destrin, actin depolymerizing factor)
- SPATS2L (spermatogenesis associated serine rich 2 like)
- INSIG2 (insulin induced gene 2)
- LRRFIP1 (LRR binding FLII interacting protein 1)
- KMT2E (lysine methyltransferase 2E (inactive))
- MAML2 (mastermind like transcriptional coactivator 2)
- LUC7L3 (LUC7 like 3 pre-mRNA splicing factor)
- IMMP2L (inner mitochondrial membrane peptidase subunit 2)
- RPL3 (ribosomal protein L3)
- RERE (arginine-glutamic acid dipeptide repeats)
- SMYD3 (SET and MYND domain containing 3)
- MYOF (myoferlin)
- SCD (stearoyl-CoA desaturase)
- SRSF5 (serine and arginine rich splicing factor 5)
- PDIA6 (protein disulfide isomerase family A member 6)
- KRT18 (keratin 18)
- ATXN1 (ataxin 1)
- AKAP13 (A-kinase anchoring protein 13)
- FXR1 (FMR1 autosomal homolog 1)
- NFE2L1 (NFE2 like bZIP transcription factor 1)
- DHX15 (DEAH-box helicase 15)
- RPL9 (ribosomal protein L9)
- RUNX1 (RUNX family transcription factor 1)

Decreased expression (100):
- GAPDH (glyceraldehyde-3-phosphate dehydrogenase)
- ERO1A (endoplasmic reticulum oxidoreductase 1 alpha)
- HSPA5 (heat shock protein family A (Hsp70) member 5)
- CD55 (CD55 molecule (Cromer blood group))
- MMP7 (matrix metallopeptidase 7)
- MT1X (metallothionein 1X)
- MT2A (metallothionein 2A)
- TMSB10 (thymosin beta 10)
- FTH1 (ferritin heavy chain 1)
- ALCAM (activated leukocyte cell adhesion molecule)
- CP (ceruloplasmin)
- KLF6 (KLF transcription factor 6)
- CXCL8 (C-X-C motif chemokine ligand 8)
- F3 (coagulation factor III, tissue factor)
- ITGA2 (integrin subunit alpha 2)
- ABL2 (ABL proto-oncogene 2, non-receptor tyrosine kinase)
- LMO7 (LIM domain 7)
- FTL (ferritin light chain)
- HMGA1 (high mobility group AT-hook 1)
- RAB7A (RAB7A, member RAS oncogene family)
- ANXA2 (annexin A2)
- LAMA4 (laminin subunit alpha 4)
- SLC38A1 (solute carrier family 38 member 1)
- PARP14 (poly(ADP-ribose) polymerase family member 14)
- SLC6A14 (solute carrier family 6 member 14)
- OSMR (oncostatin M receptor)
- ATP1B1 (ATPase Na+/K+ transporting subunit beta 1)
- IGFBP3 (insulin like growth factor binding protein 3)
- HSP90B1 (heat shock protein 90 beta family member 1)
- MYO1E (myosin IE)
- ARL6IP1 (ARL6 interacting reticulophagy regulator 1)
- SP100 (SP100 nuclear body protein)
- ZFP36L1 (ZFP36 like 1 zinc finger CCCH-type)
- NABP1 (nucleic acid binding protein 1)
- ZSWIM6 (zinc finger SWIM-type containing 6)
- AHNAK (AHNAK nucleoprotein)
- KRT19 (keratin 19)
- GNAS (GNAS complex locus)
- ARIH1 (ariadne RBR E3 ubiquitin protein ligase 1)
- PNRC1 (proline rich nuclear receptor coactivator 1)
- SGMS2 (sphingomyelin synthase 2)
- DTNA (dystrobrevin alpha)
- ARHGAP5 (Rho GTPase activating protein 5)
- UGDH (UDP-glucose 6-dehydrogenase)
- TSC22D2 (TSC22 domain family member 2)
- SAMD9 (sterile alpha motif domain containing 9)
- IER3 (immediate early response 3)
- RPLP1 (ribosomal protein lateral stalk subunit P1)
- DSG2 (desmoglein 2)
- LMAN1 (lectin, mannose binding 1)
- CANX (calnexin)
- TJP1 (tight junction protein 1)
- S100A6 (S100 calcium binding protein A6)
- H1-0 (H1.0 linker histone)
- TFPI (tissue factor pathway inhibitor)
- PITPNC1 (phosphatidylinositol transfer protein cytoplasmic 1)
- UBC (ubiquitin C)
- STC1 (stanniocalcin 1)
- HILPDA (hypoxia inducible lipid droplet associated)
- MAP1LC3B (microtubule associated protein 1 light chain 3 beta)
- PLOD2 (procollagen-lysine,2-oxoglutarate 5-dioxygenase 2)
- CALM2 (calmodulin 2)
- COXFA4L3 (cytochrome c oxidase associated subunit FA4L3)
- RAB1A (RAB1A, member RAS oncogene family)
- IFI16 (interferon gamma inducible protein 16)
- TMEM123 (transmembrane protein 123)
- VIM (vimentin)
- BLZF1 (basic leucine zipper nuclear factor 1)
- GNB1 (G protein subunit beta 1)
- IGF2BP2 (insulin like growth factor 2 mRNA binding protein 2)
- LCN2 (lipocalin 2)
- DST (dystonin)
- KYNU (kynureninase)
- NPC1 (NPC intracellular cholesterol transporter 1)
- CALM1 (calmodulin 1)
- RSAD2 (radical S-adenosyl methionine domain containing 2)
- NRG3 (neuregulin 3)
- KDM5B (lysine demethylase 5B)
- KLF5 (KLF transcription factor 5)
- EREG (epiregulin)
- RASAL2 (RAS protein activator like 2)
- STAT1 (signal transducer and activator of transcription 1)
- S100A11 (S100 calcium binding protein A11)
- STAU1 (staufen double-stranded RNA binding protein 1)
- AFF4 (ALF transcription elongation factor 4)
- MX1 (MX dynamin like GTPase 1)
- VDAC1 (voltage dependent anion channel 1)
- TFRC (transferrin receptor)
- CFB (complement factor B)
- CFLAR (CASP8 and FADD like apoptosis regulator)
- ARF1 (ARF GTPase 1)
- IFIT3 (interferon induced protein with tetratricopeptide repeats 3)
- BIRC3 (baculoviral IAP repeat containing 3)
- JMJD1C (jumonji domain containing 1C)
- SDC4 (syndecan 4)
- PARD3 (par-3 family cell polarity regulator)
- MORF4L2 (mortality factor 4 like 2)
- S100A10 (S100 calcium binding protein A10)
- IFI6 (interferon alpha inducible protein 6)
- OAS2 (2'-5'-oligoadenylate synthetase 2)
